Gene set: CPC001 VCAP 6H-genistin-10.0
Species: Homo sapiens
Database: Enrichr library LINCS L1000 Chem Pert
Set type: genes differentially expressed after treatment with a drug or compound
Resource: https://clue.io/

Up-regulated or higher (23):
AKAP13, AP2S1, ARID4B, ASB4, ATN1, AURKA, BCL6, CCDC144A, CLCNKB, CPNE6, CRB1, DCTN5, FAM234B, GPD2, OTOF, PKP3, PLS1, PNLIPRP2, PRR5, SERPINA6, SLC11A2, SNHG20, ZXDB

Down-regulated or lower (16):
CSTF1, SKIC2, ANO10, NALF2, DPYD, CASP2, ATP5F1D, KLHL26, ALX3, COPS8, PLSCR1, DPT, GPX1, CD3E, CAPN10, HHEX
